Gene set: Lopinavir_SW 1271
Species: Homo sapiens
Database: Harmonizome dataset Tahoe Therapeutics Tahoe 100M Perturbation Atlas
Description: Lopinavir perturbation in SW 1271 cell line (Tahoe Therapeutics)
Set type: drug perturbation
Association: gene-drug perturbation associations by differential expression of gene following drug perturbation
Measurement: gene expression by RNA-seq

Increased expression (100):
- HSP90B1 (heat shock protein 90 beta family member 1)
- NPM1 (nucleophosmin 1)
- TAF1D (TATA-box binding protein associated factor, RNA polymerase I subunit D)
- HSP90AB1 (heat shock protein 90 alpha family class B member 1)
- HSPA5 (heat shock protein family A (Hsp70) member 5)
- TPX2 (TPX2 microtubule nucleation factor)
- SET (SET nuclear proto-oncogene)
- TOP2A (DNA topoisomerase II alpha)
- NUP58 (nucleoporin 58)
- MYH9 (myosin heavy chain 9)
- EIF2S2 (eukaryotic translation initiation factor 2 subunit beta)
- TXNRD1 (thioredoxin reductase 1)
- EEF2 (eukaryotic translation elongation factor 2)
- CXCL8 (C-X-C motif chemokine ligand 8)
- SLC2A3 (solute carrier family 2 member 3)
- RPL4 (ribosomal protein L4)
- HSPA8 (heat shock protein family A (Hsp70) member 8)
- NUMA1 (nuclear mitotic apparatus protein 1)
- EIF4A1 (eukaryotic translation initiation factor 4A1)
- GOLT1B (golgi transport 1B)
- DIAPH3 (diaphanous related formin 3)
- NAP1L1 (nucleosome assembly protein 1 like 1)
- EIF1 (eukaryotic translation initiation factor 1)
- HNRNPA1 (heterogeneous nuclear ribonucleoprotein A1)
- CENPF (centromere protein F)
- COPB1 (coat protein complex I subunit beta 1)
- IARS1 (isoleucyl-tRNA synthetase 1)
- AURKA (aurora kinase A)
- MMP1 (matrix metallopeptidase 1)
- CANX (calnexin)
- MKI67 (marker of proliferation Ki-67)
- RPL3 (ribosomal protein L3)
- CKAP2 (cytoskeleton associated protein 2)
- HYOU1 (hypoxia up-regulated 1)
- ANLN (anillin, actin binding protein)
- CALR (calreticulin)
- SGO2 (shugoshin 2)
- RPL7A (ribosomal protein L7a)
- MIS18BP1 (MIS18 binding protein 1)
- IPO7 (importin 7)
- RPL12 (ribosomal protein L12)
- HNRNPA2B1 (heterogeneous nuclear ribonucleoprotein A2/B1)
- CKAP5 (cytoskeleton associated protein 5)
- RPS2 (ribosomal protein S2)
- HSP90AA1 (heat shock protein 90 alpha family class A member 1)
- KIF5B (kinesin family member 5B)
- PABPC1 (poly(A) binding protein cytoplasmic 1)
- PPP1R15A (protein phosphatase 1 regulatory subunit 15A)
- SPTBN1 (spectrin beta, non-erythrocytic 1)
- HMGB2 (high mobility group box 2)
- RPL26 (ribosomal protein L26)
- ELP2 (elongator acetyltransferase complex subunit 2)
- PHIP (PHIP subunit of CUL4-Ring ligase complex)
- GOLGA2 (golgin A2)
- TFG (trafficking from ER to golgi regulator)
- CEP70 (centrosomal protein 70)
- TTK (TTK protein kinase)
- TUBB (tubulin beta class I)
- KIF23 (kinesin family member 23)
- SLC31A1 (solute carrier family 31 member 1)
- KIAA1958 (KIAA1958)
- COPA (coat protein complex I subunit alpha)
- SRP54 (signal recognition particle 54)
- MAP1B (microtubule associated protein 1B)
- TPR (translocated promoter region, nuclear basket protein)
- ABCF1 (ATP binding cassette subfamily F member 1)
- TMED2 (transmembrane p24 trafficking protein 2)
- LDHB (lactate dehydrogenase B)
- RPL23 (ribosomal protein L23)
- BIRC2 (baculoviral IAP repeat containing 2)
- CKAP2L (cytoskeleton associated protein 2L)
- TPM3 (tropomyosin 3)
- H1-2 (H1.2 linker histone, cluster member)
- TOP2B (DNA topoisomerase II beta)
- ARL6IP1 (ARL6 interacting reticulophagy regulator 1)
- RPLP0 (ribosomal protein lateral stalk subunit P0)
- HNRNPH1 (heterogeneous nuclear ribonucleoprotein H1)
- CENPE (centromere protein E)
- HNRNPU (heterogeneous nuclear ribonucleoprotein U)
- H1-4 (H1.4 linker histone, cluster member)
- NAA35 (N-alpha-acetyltransferase 35, NatC auxiliary subunit)
- ECT2 (epithelial cell transforming 2)
- HILPDA (hypoxia inducible lipid droplet associated)
- SETD5 (SET domain containing 5)
- WAC (WW domain containing adaptor with coiled-coil)
- ATXN2L (ataxin 2 like)
- RARS1 (arginyl-tRNA synthetase 1)
- ZC3H15 (zinc finger CCCH-type containing 15)
- GARS1 (glycyl-tRNA synthetase 1)
- BRD2 (bromodomain containing 2)
- SEC24A (SEC24 homolog A, COPII component)
- CCDC47 (coiled-coil domain containing 47)
- ANP32B (acidic nuclear phosphoprotein 32 family member B)
- SMC4 (structural maintenance of chromosomes 4)
- HJURP (Holliday junction recognition protein)
- MTHFD2 (methylenetetrahydrofolate dehydrogenase (NADP+ dependent) 2, methenyltetrahydrofolate cyclohydrolase)
- SEC23A (SEC23 homolog A, COPII component)
- NCAPD2 (non-SMC condensin I complex subunit D2)
- CLTC (clathrin heavy chain)
- PRR11 (proline rich 11)

Decreased expression (100):
FNDC3B, GAPDH, CD44, HMGA2, ZC3HAV1, SMYD3, PLOD2, FMNL2, IMMP2L, UACA, RAD51B, ZBTB20, DST, SERPINE2, TMSB10, ERC2, ZSWIM6, KCNMA1, NDRG1, PHLDB2, ATXN1, PALM2AKAP2, ITGA2, SVIL, IGF2,
SAMD4A, TRIO, TAS2R14, MACF1, PRKCA, PITPNC1, ZMYND8, RIGI, MTHFD1L, INTS6, AHNAK, IGFBP3, ANO6, TANC2, N4BP2L2, BASP1, RAI14, DPYD, FLNB, SEMA3C, ATM, VCL, SH3KBP1, FMN1, ANXA2,
CD55, OSMR, ARHGEF28, TBC1D8, SLC38A2, GPC6, FTH1, SLC25A37, POTEF, AKAP13, PMEPA1, NALCN, DNER, IGF2BP2, IL1RAP, EXT1, PRR16, PRSS23, NAV2, PCED1B, HIVEP2, SMURF2, NEDD4, UBE2E2, AGAP1,
VIM, ATG7, SCAPER, EGFR, NT5E, PCNX4, ELL2, MAP4K4, SPOCK1, BMPR2, EGR1, PARD3, ANGPTL4, ASAP1, LDHA, BICD1, TIMP2, EFNA5, SMAD3, MYOF, BPTF, LPP, ENO2, PTK2, FNDC3A
